Organism: Homo sapiens
Source: Enrichr library LINCS L1000 CRISPR KO Consensus Sigs
Set type: genes differentially expressed after knockdown, knockout, mutation or overexpression of the named gene
Resource: https://maayanlab.cloud/sigcom-lincs/#/Download

Up-regulated or higher (249):
ABCG1, ABHD2, ABHD6, ACAA2, ACE2, ACLY, ACOX1, ACSL1, ACTC1, ACTG2, ADAM10, ADAMTS1, ADAMTS5, ADGRG2, ADIRF, ADM, ADORA2B, AGTR1, AK1, AKAP12, AKR1B10, ALDH1A3, ALDH3A2, ANGPTL4, ANXA13,
AQP3, AREG, ARHGAP29, ASS1, AUTS2, AZGP1, BAG3, BASP1, BCL3, C1QTNF3, CA2, CACNA1D, CAST, CCDC47, CCND2, CD36, CDH6, CEACAM5, CEACAM6, CEMIP, CHSY1, CKAP4, CKB, CLPX, COL6A2,
COL9A3, COPB2, CRYAB, CSGALNACT1, CXCL14, CXCL5, CXCL6, DACH1, DDX10, DDX21, DEFA6, DES, DLD, DMBT1, DNAJA3, DNAJC12, DUSP6, EDNRA, EDNRB, EFNB2, EGFL6, EGFR, ELOVL6, ENPEP, EPHA2,
EREG, FABP7, FAM13A, FGF13, FKBP10, FKBP11, FLRT3, FNDC3B, FOSL2, GABARAPL1, GALNT14, GATM, GHITM, GJA1, GNAS, GOLIM4, GOLT1B, GPC4, GPD1L, GPM6B, GPRC5B, GULP1, GZMB, HBEGF, HERC6,
HGF, HOOK2, HPGD, HSPA1A, HSPB8, ID1, IGFBP4, IGFBP5, IGFBP6, IL11, INHBB, IRAK1, ITGA3, KCNJ15, KDM5D, KRT20, KRT81, LAPTM5, LXN, MAGEA11, MALL, MAN1C1, MAP4K4, MAP7, MET,
METRN, MFSD1, MGAM, MGLL, MID1, MLEC, MMD, MSN, MT1F, MT1G, MT1X, MTCL1, MXRA7, NEBL, NETO2, NPEPL1, NPTX2, NPY1R, NR4A2, NRP1, OGA, OLFM4, P3H2, P3H4, P4HB,
PADI3, PCK1, PCNA, PDE4B, PDE4D, PDK4, PDLIM3, PDZK1IP1, PDZRN3, PFKFB3, PHLDA1, PIN1, PKM, PLA2G2A, PLAAT3, PLAT, PLIN2, PLS3, PMEPA1, PPARG, PPP1R3C, PPP3CA, PRPF4, PRSS3, PRUNE2,
PTPRD, PUF60, RAB14, REEP5, REG1A, RHOBTB3, RNF128, RPS4Y1, RTN4, RUBCNL, RXYLT1, S100A2, S100P, SAT1, SCNN1A, SDC1, SEC14L1, SEMA5A, SEMA6A, SERPINB6, SERPINI1, SLC17A3, SLC1A1, SLC27A2, SLC38A1,
SLC38A2, SLC3A1, SLC4A1, SLC4A4, SLC6A8, SLC7A5, SLCO4A1, SORBS1, SOX11, SPAG9, SPATS2L, SPINK4, SPOCK2, SPRR3, SRPRB, SSR1, ST3GAL5, STC1, STK10, TBL1XR1, TBX2, TCN1, TFPI2, TGFA, TGFBI,
TGM2, TIMP4, TKTL1, TM4SF1, TM9SF3, TMED9, TMEM158, TMEM45A, TMEM47, TMPRSS2, TMSB15A, TNFAIP6, TNFSF10, TNNT1, TPD52L1, TPM2, TRAM1, TSPAN1, TUBA1A, UNG, USP22, VLDLR, ZNF331, ZNF395

Down-regulated or lower (242):
CLK2 IKBKE COL9A2 HLA-DOB DSP HOXB5 CSRP1 LAPTM4B RTN3 PRRC2C CNPY3 DYRK3 TARDBP CKS2 KIFAP3 ACKR3 MIA3 GBP1 TIMP3 GOLGA8A IER5 SLC30A1 CD48 FTH1 TNFAIP3
CCL19 TIPRL CHI3L1 TMEM14B CDC20 RCBTB1 EFHD1 SLC35D2 LBR GCH1 ARHGEF2 POGK NUSAP1 SCGB1D2 S100A4 PCF11 FDPS METTL18 TRMT1L CXCL9 TIMM17A GALNT6 MFNG ADA WFDC2
KLF6 ADAR SMYD3 AFP CXCR4 SOX17 HSPG2 APOA2 MYB TPR PEG10 DDR2 GSDME IPO9 IDI1 MSMO1 CDC42BPA SLAMF1 ATP7B ANK2 MCTP1 NVL CPVL SCUBE2 DERA
CYB5R1 C4BPA ANXA6 UCP2 ANXA4 LY75 RAB29 ZDHHC13 LAMTOR2 CD52 HOXB6 BARD1 NQO1 APOA1 PFKL FBN1 DPYD CD2 PARP2 CCL20 EVI2A IARS2 HMGCS1 MPZL1 SERPINA5
SCGB2A2 HMG20B EPS15 CDKN1B CDCA4 SCGB2A1 CTSV PDIA4 PBK PLEKHF2 ZFYVE26 TFF3 LGALS2 PSRC1 CCDC92 P2RY14 OPN3 INTS3 ZFP36L2 CD40 HNMT CSF2RB DAAM1 RNPEP ARPC5
TPD52 NIT1 MPC2 IGF2BP3 ZNF512B TMEM63A COL4A5 TIMM22 LTB SHOX2 FOLR1 CENPF TBCE STX6 TRAF5 NENF IRX5 TNFSF4 LSS ATF3 MUC16 CTNND1 SUSD4 DCAF6 DAPK1
NEK2 PIAS3 HLA-DQB1 LRRC15 MUC5B DMD SORD BAG2 COL8A1 SYT11 CD1E SCG5 MFF FOXO1 BTG2 VAMP4 DIDO1 RAB25 WEE1 ANGEL2 SDC4 CXCL10 HTR2B HAX1 PEA15
CCL2 DLK1 ESR1 YY1AP1 DUSP2 ASCL1 AHSG EIF2D PNMA1 KIF14 EFEMP1 CST3 SUB1 CD1C SRSF6 SLC25A13 GATA3 TARBP1 GZMK PKP4 POGZ MFAP5 INSIG1 QPRT RPIA
CLU GNPAT POLR3C HACD3 GAS6 SCYL3 HMGCR BTBD3 ASPM MGST3 CDKN3 ZNF423 ANO1 BIRC3 NOTCH2NLA CAB39 GSAP CASP8 CLIP3 PRKCB CLIC2 ZNF281 MRPL9 EYA2 ITGBL1
TES SORL1 HOXB2 OSBPL3 SUPV3L1 NUP133 GABRP CCT3 MMP9 MTR PUDP TP53BP2 LTBP2 WASHC4 APOB VAMP1 ABHD4

Gene set: PI4KB
